CPC006 NCIH2073 6H-4-demethoxydaunorubicin hydrochloride (65)-0.08
Homo sapiens, Enrichr library LINCS L1000 Chem Pert

Set type: genes differentially expressed after treatment with a drug or compound
Resource: https://clue.io/

Up-regulated or higher (79):
- AGER (advanced glycosylation end-product specific receptor)
- AHR (aryl hydrocarbon receptor)
- ANKRD49 (ankyrin repeat domain 49)
- AOC3 (amine oxidase copper containing 3)
- AOX1 (aldehyde oxidase 1)
- AP1M2 (adaptor related protein complex 1 subunit mu 2)
- APOE (apolipoprotein E)
- ARL4A (ARF like GTPase 4A)
- ART3 (ADP-ribosyltransferase 3 (inactive))
- ARTN (artemin)
- ATF7IP (activating transcription factor 7 interacting protein)
- ATP2B2 (ATPase plasma membrane Ca2+ transporting 2)
- BAG3 (BAG cochaperone 3)
- BBX (BBX high mobility group box domain containing)
- BCL2L13 (BCL2 like 13)
- C11orf71 (chromosome 11 open reading frame 71)
- CAPZA2 (capping actin protein of muscle Z-line subunit alpha 2)
- CASP10 (caspase 10)
- CAV2 (caveolin 2)
- CCDC177 (coiled-coil domain containing 177)
- CCNL2 (cyclin L2)
- CDH6 (cadherin 6)
- CDK6 (cyclin dependent kinase 6)
- CENPM (centromere protein M)
- CEP83 (centrosomal protein 83)
- CNOT4 (CCR4-NOT transcription complex subunit 4)
- CNPPD1 (cyclin Pas1/PHO80 domain containing 1)
- CSHL1 (chorionic somatomammotropin hormone like 1)
- DAG1 (dystroglycan 1)
- DCTN1 (dynactin subunit 1)
- DDB2 (damage specific DNA binding protein 2)
- DDIT4 (DNA damage inducible transcript 4)
- DGCR6L (DiGeorge syndrome critical region gene 6 like)
- DIPK2B (divergent protein kinase domain 2B)
- DNAJC4 (DnaJ heat shock protein family (Hsp40) member C4)
- DNAJC7 (DnaJ heat shock protein family (Hsp40) member C7)
- DOCK9 (dedicator of cytokinesis 9)
- EDEM3 (ER degradation enhancing alpha-mannosidase like protein 3)
- EGR1 (early growth response 1)
- ELAVL2 (ELAV like RNA binding protein 2)
- ELOVL6 (ELOVL fatty acid elongase 6)
- ENC1 (ectodermal-neural cortex 1)
- ENTPD4 (ectonucleoside triphosphate diphosphohydrolase 4)
- EXD3 (exonuclease 3'-5' domain containing 3)
- FAM163A (family with sequence similarity 163 member A)
- FLNA (filamin A)
- FOXC2 (forkhead box C2)
- GAA (alpha glucosidase)
- GNA11 (G protein subunit alpha 11)
- GNL3L (G protein nucleolar 3 like)
- GYS1 (glycogen synthase 1)
- HACL2 (2-hydroxyacyl-CoA lyase 2)
- HADHA (hydroxyacyl-CoA dehydrogenase trifunctional multienzyme complex subunit alpha)
- HEBP1 (heme binding protein 1)
- HLF (HLF transcription factor, PAR bZIP family member)
- HLTF (helicase like transcription factor)
- HMGA2 (high mobility group AT-hook 2)
- HRC (histidine rich calcium binding protein)
- LST1 (leukocyte specific transcript 1)
- MCOLN1 (mucolipin TRP cation channel 1)
- NOP14-AS1 (NOP14 antisense RNA 1)
- NOS3 (nitric oxide synthase 3)
- NR1H2 (nuclear receptor subfamily 1 group H member 2)
- OXSM (3-oxoacyl-ACP synthase, mitochondrial)
- P4HTM (prolyl 4-hydroxylase, transmembrane)
- PCCB (propionyl-CoA carboxylase subunit beta)
- PLEKHM1 (pleckstrin homology and RUN domain containing M1)
- PPP2R5A (protein phosphatase 2 regulatory subunit B'alpha)
- PRCP (prolylcarboxypeptidase)
- PSMD9 (proteasome 26S subunit, non-ATPase 9)
- STAT3 (signal transducer and activator of transcription 3)
- STXBP1 (syntaxin binding protein 1)
- SYK (spleen associated tyrosine kinase)
- TCERG1 (transcription elongation regulator 1)
- TIPARP (TCDD inducible poly(ADP-ribose) polymerase)
- TP53 (tumor protein p53)
- UBQLN2 (ubiquilin 2)
- UFM1 (ubiquitin fold modifier 1)
- XBP1 (X-box binding protein 1)

Down-regulated or lower (141):
- ACO2 (aconitase 2)
- ACTB (actin beta)
- ADAM5 (ADAM metallopeptidase domain 5 (pseudogene))
- ADGRF5 (adhesion G protein-coupled receptor F5)
- AKIRIN2-AS1
- AKR1A1 (aldo-keto reductase family 1 member A1)
- AKTIP (AKT interacting protein)
- ANKRD27 (ankyrin repeat domain 27)
- ANXA2P2 (annexin A2 pseudogene 2)
- APAF1 (apoptotic peptidase activating factor 1)
- APPBP2 (amyloid beta precursor protein binding protein 2)
- ARHGAP33 (Rho GTPase activating protein 33)
- ARHGDIB (Rho GDP dissociation inhibitor beta)
- ARHGEF40 (Rho guanine nucleotide exchange factor 40)
- ARMC8 (armadillo repeat containing 8)
- ARSL (arylsulfatase L)
- ASB1 (ankyrin repeat and SOCS box containing 1)
- ATP5MJ (ATP synthase membrane subunit j)
- AURKA (aurora kinase A)
- BAD (BCL2 associated agonist of cell death)
- BEX4 (brain expressed X-linked 4)
- BICD2 (BICD cargo adaptor 2)
- BTN3A1 (butyrophilin subfamily 3 member A1)
- C2CD2 (C2 calcium dependent domain containing 2)
- CAD (carbamoyl-phosphate synthetase 2, aspartate transcarbamylase, and dihydroorotase)
- CBFA2T2 (CBFA2/RUNX1 partner transcriptional co-repressor 2)
- CCL5 (C-C motif chemokine ligand 5)
- CCNK (cyclin K)
- CD47 (CD47 molecule)
- CD84 (CD84 molecule)
- CDC14A (cell division cycle 14A)
- CDH18 (cadherin 18)
- CEP97 (centrosomal protein 97)
- CIC (capicua transcriptional repressor)
- CIZ1 (CDKN1A interacting zinc finger protein 1)
- CLDN9 (claudin 9)
- CLEC7A (C-type lectin domain containing 7A)
- CLIP1 (CAP-Gly domain containing linker protein 1)
- CLOCK (clock circadian regulator)
- CLPP (caseinolytic mitochondrial matrix peptidase proteolytic subunit)
- CLTA (clathrin light chain A)
- CNTLN (centlein)
- COL5A1 (collagen type V alpha 1 chain)
- COLGALT2 (collagen beta(1-O)galactosyltransferase 2)
- CORO1A (coronin 1A)
- CPOX (coproporphyrinogen oxidase)
- CTNS (cystinosin, lysosomal cystine transporter)
- CXCR4 (C-X-C motif chemokine receptor 4)
- DAXX (death domain associated protein)
- DDR2 (discoidin domain receptor tyrosine kinase 2)
- DEGS1 (delta 4-desaturase, sphingolipid 1)
- DENR (density regulated re-initiation and release factor)
- DKFZP434A062 (uncharacterized LOC26102)
- DLX4 (distal-less homeobox 4)
- DMAC2 (distal membrane arm assembly component 2)
- EHMT1 (euchromatic histone lysine methyltransferase 1)
- EIF4G1 (eukaryotic translation initiation factor 4 gamma 1)
- EIF5A (eukaryotic translation initiation factor 5A)
- ERAP1 (endoplasmic reticulum aminopeptidase 1)
- FBXO9 (F-box protein 9)
- FGF18 (fibroblast growth factor 18)
- FRAT1 (FRAT regulator of Wnt signaling pathway 1)
- FRAT2 (FRAT regulator of Wnt signaling pathway 2)
- FTSJ1 (FtsJ RNA 2'-O-methyltransferase 1)
- FUBP1 (far upstream element binding protein 1)
- FXYD3 (FXYD domain containing ion transport regulator 3)
- GABRA5 (gamma-aminobutyric acid type A receptor subunit alpha5)
- GATA1 (GATA binding protein 1)
- GFI1B (growth factor independent 1B transcriptional repressor)
- GK (glycerol kinase)
- GMIP (GEM interacting protein)
- GMNN (geminin DNA replication inhibitor)
- GNAS (GNAS complex locus)
- GNG5 (G protein subunit gamma 5)
- GPATCH3 (G-patch domain containing 3)
- GPR25 (G protein-coupled receptor 25)
- GPRASP3 (G protein-coupled receptor associated sorting protein family member 3)
- GSTA1 (glutathione S-transferase alpha 1)
- GTF2A1 (general transcription factor IIA subunit 1)
- GUCA2B (guanylate cyclase activator 2B)
- H2AC8 (H2A clustered histone 8)
- H2AZ2 (H2A.Z variant histone 2)
- HBB (hemoglobin subunit beta)
- HIPK1 (homeodomain interacting protein kinase 1)
- HROB (homologous recombination factor with OB-fold)
- IDH3G (isocitrate dehydrogenase (NAD(+)) 3 non-catalytic subunit gamma)
- IL22RA1 (interleukin 22 receptor subunit alpha 1)
- IL27RA (interleukin 27 receptor subunit alpha)
- IPO7 (importin 7)
- ITGB5 (integrin subunit beta 5)
- KCNK15 (potassium two pore domain channel subfamily K member 15)
- KDM4B (lysine demethylase 4B)
- KDR (kinase insert domain receptor)
- LAGE3 (L antigen family member 3)
- LEPR (leptin receptor)
- LOX (lysyl oxidase)
- MYL9 (myosin light chain 9)
- NENF (neudesin neurotrophic factor)
- NPEPL1 (aminopeptidase like 1)
- NTRK2 (neurotrophic receptor tyrosine kinase 2)
- OXCT1 (3-oxoacid CoA-transferase 1)
- PGAM1 (phosphoglycerate mutase 1)
- PIGF (phosphatidylinositol glycan anchor biosynthesis class F)
- POLR1HASP (POLR1H antisense, pseudogene)
- PPP1R14B (protein phosphatase 1 regulatory inhibitor subunit 14B)
- PPWD1 (peptidylprolyl isomerase domain and WD repeat containing 1)
- PSME2 (proteasome activator subunit 2)
- PXDC1 (PX domain containing 1)
- QTMAN (queuosine-tRNA mannosyltransferase)
- REEP4 (receptor accessory protein 4)
- RPA1 (replication protein A1)
- RPN1 (ribophorin I)
- RREB1 (ras responsive element binding protein 1)
- SMNDC1 (survival motor neuron domain containing 1)
- SOX11 (SRY-box transcription factor 11)
- ST8SIA3 (ST8 alpha-N-acetyl-neuraminide alpha-2,8-sialyltransferase 3)
- STAMBP (STAM binding protein)
- STAT5B (signal transducer and activator of transcription 5B)
- SYNRG (synergin gamma)
- TOMM70 (translocase of outer mitochondrial membrane 70)
- YRDC (yrdC N6-threonylcarbamoyltransferase domain containing)
- ZNF783 (zinc finger protein 783)
- ZNF787 (zinc finger protein 787)
- ZNF79 (zinc finger protein 79)
- ZNF821 (zinc finger protein 821)
- ZNF839 (zinc finger protein 839)
- ZNF84 (zinc finger protein 84)
- ZNF862 (zinc finger protein 862)
- ZNF93 (zinc finger protein 93)
- ZNHIT1 (zinc finger HIT-type containing 1)
- ZNHIT2 (zinc finger HIT-type containing 2)
- ZNHIT3 (zinc finger HIT-type containing 3)
- ZNHIT6 (zinc finger HIT-type containing 6)
- ZNRF4 (zinc and ring finger 4)
- ZP2 (zona pellucida glycoprotein 2)
- ZPBP (zona pellucida binding protein)
- ZRSR2 (zinc finger CCCH-type, RNA binding motif and serine/arginine rich 2)
- ZSCAN12 (zinc finger and SCAN domain containing 12)
- ZSCAN16 (zinc finger and SCAN domain containing 16)
- ZYX (zyxin)
- ZZEF1 (zinc finger ZZ-type and EF-hand domain containing 1)
